Set: Acetohexamide
Species: Homo sapiens
Database: Enrichr library LINCS L1000 Chem Pert Consensus Sigs
Set type: genes differentially expressed after treatment with a drug or compound
Resource: https://maayanlab.cloud/sigcom-lincs/#/Download

Up-regulated or higher (246):
ABCC4, ABCG2, ACSM3, ADA, ADCY7, ADGRE1, ADO, ADRB2, AFP, AGR2, ALDH1A2, ALDH1A3, AMD1, AMIGO2, AMMECR1, ANO1, APOBEC3A, AR, AREG, ATP8A1, ATP8B1, BACE2, C4BPA, CALCA, CALML3,
CAPRIN2, CASP2, CASP8, CCL21, CCNF, CCT3, CD1E, CD59, CD99, CDC42, CHD1L, CHST1, CLCA2, CLDN10, COL21A1, CRCT1, CRISP3, CRTAM, CSE1L, CSF3R, CSTA, CTNNB1, CTPS1, CTSW, CX3CR1,
CYP1B1, DCT, DEFB1, DHRS2, DKK1, DNM1L, DSP, E2F2, EEF1A2, EEF1D, EGR2, EIF2S3, EIF4E, ENO1, EPHA3, ERAP2, EREG, ERGIC2, EVC, EXOSC4, F5, FERMT1, FGFR3, FGG, GALNT14,
GNLY, GOLGA8A, GPM6A, GPR87, GREB1, GSTM3, GSTT1, GZMB, GZMH, HMGB3, HNRNPL, HOMER1, HOPX, HOXC10, HOXC6, HS3ST1, HSD17B11, HSD17B2, HSPA8, HSPB8, IFI6, IFITM1, IGLL1, IKZF1, IL13RA2,
IL6R, IMPA2, INPP4B, INPP5F, JPT1, KCNE4, KLK11, KLK5, KLRC3, KRAS, KRT13, KRT18, KRT19, KRT23, KRT6A, LAPTM4B, LDB3, LEF1, LGALS1, LGALS2, LPIN2, LRRC37A3, LY6D, LY6E, MAF,
MAGEA12, MAGEA3, MAGEA6, MAGEC2, MANSC1, MAP3K1, MAP4K4, MAP7, MAPK13, MAPK6, MB, MBP, MCTP1, MEIS1, MGST2, MICAL2, MOSPD1, MPRIP, MRPS16, MRPS2, MSMB, MYBPC1, NACC2, NAP1L3, NAV3,
NBPF10, NKG7, NOTCH2, NOTCH2NLA, NPIPB3, NR1H2, NRGN, NRIP1, NUDT9, NUP85, NUSAP1, NUTF2, ODC1, OGT, PAEP, PCNA, PEA15, PEG3, PGAM1, PGC, PIEZO2, PIP, POLG2, PPIF, PPOX,
PPP1R13B, PPP3R1, PQBP1, PRDX1, PRDX4, PRF1, PRKCZ, PSMB4, PTGIS, PTHLH, RAB11FIP1, RAN, RAP1GAP2, RASSF2, RESF1, RIN2, RNASE2, RNF125, RP2, RPS5, S100A10, S100A11, S100A14, S100A2, S100A8,
S100A9, S100P, SACS, SDC4, SERINC5, SERPINE2, SFTPA2, SFTPB, SGMS1, SH3TC1, SLC14A1, SLC25A37, SNAP25, SPRR3, SRSF6, SSBP2, STAR, STEAP1, STK17B, SUV39H1, TARP, TCF21, TCFL5, TFRC, TIAM1,
TLR4, TM4SF1, TNFRSF21, TRAPPC2, TRIM58, TSEN2, TSPAN5, TTN, TUFT1, TYMS, TYRP1, UBE2D1, UBE2G2, UGT2B28, WT1, ZNF468, ZNF586, ZNF611, ZNF652, ZNF665, ZNF721

Down-regulated or lower (247):
MT1E, HLA-DPB1, CXCL8, TSPYL5, WASHC4, CLCA1, ARMCX2, GALC, SYNGR2, HSD11B2, NOX4, ATF3, UBQLN2, ZNF91, TWIST1, MAGI2, AMPD3, SRGN, TIMP3, NEDD9, SIK1, IFRD2, GPM6B, HDGFL3, TMEM176B,
FGFR1, NEBL, MTUS1, ANPEP, PHYH, CD36, MMP3, DCHS1, UCP2, TLE1, BIRC3, CANT1, CARMIL1, ERBB4, FSTL1, CYCS, PTGER4, IFRD1, PNMA2, CERS6, EPHB2, WFDC2, INSM1, PPARG, FAM107A,
ATP6V0E2, ASS1, SLC2A5, PLSCR4, PTPRO, ADH1B, SEC62, CD93, TCN1, MECOM, SYT17, MXRA5, A2M, BPHL, KLHL24, COX7A1, MMP9, BEX3, CCN1, VEGFA, HMOX1, TNS3, TNFSF10, RRN3, TMEFF1,
RPS27L, CD53, IGF1, SPON1, CD55, TMT1A, FLT1, PLIN1, MT1M, BASP1, PEMT, KLK1, ANOS1, FMO4, CFB, ITGA6, FBLN2, LAIR1, OGDH, CLDN3, PLA2G2A, HMGCS1, REG3A, IRS2, HLA-DQA1,
C3, PLIN2, CPE, FRZB, EPB41L4B, NDUFB1, CAV2, ACO1, SMAD4, OXA1L, COCH, MSLN, CXCL1, RND3, MYO1B, SLAMF8, C1QB, BCAT1, CADM1, CDKN2C, TENM3, CDO1, PCK1, DNAJB9, ACKR3,
TMSB15A, CNN3, IGFBP5, CA2, CCN2, LSM5, ALOX5, PTX3, ACOT13, DAAM1, MMP12, TUBB2B, CHMP4A, GPX1, DHDDS, PARP6, EIF5, SLC39A8, SPINK4, POU2AF1, IDO1, RETREG1, LTB, CCDC86, MTHFD1,
CXCL9, MRTFB, CIDEC, DNAJB6, VWA5A, RGS16, GPX3, CFD, SERPING1, CD163, CDK14, SPARCL1, ATP2A3, KRCC1, TGFB1I1, CES2, LAPTM5, NANS, MUC2, ACAA2, SOD2, SLC19A2, DHTKD1, MDFIC, TLE5,
PPL, TFPI2, BAG1, DHX40, KIF5C, HTATIP2, SLC39A14, SMAD2, TFF1, GLUL, COL5A2, NRCAM, HMG20B, CD74, GAL, TMEM158, SPRY1, GNAS, RGCC, CHI3L2, MT1G, MT1X, ASPN, TCEAL9, LAMP3,
CKB, MT1H, ARMCX1, NME4, CEP57, PRSS8, ST18, TM6SF1, CCNB2, BTG3, MT1F, LRIG1, LPL, UCHL1, FOLR1, FKBP1B, ADIPOQ, CD40, SERPINB9, RARRES2, APBB2, TOX, DLD, BCL11A, MT1HL1,
FZD1, TMEM176A, CXCL2, RBP4, MCCC2, AZGP1, XPC, CHI3L1, TCF12, CXCL14, MGLL, HCLS1, ADA2, FCGBP, ARHGEF10, TBC1D9, LOX, KPNB1, AMOTL2, RGS1, IRS1, JMJD6
